Esrrb (DataSet_11_039)
Mus musculus, KnockTF

Method: differential expression after knockdown or knockout of a transcription factor or cofactor; direction is not given

Most changed genes, in the source's order (500):
Pdzk1, Enpp2, Jam2, Msc, Inhbb, Mobp, Tcl1, Manba, Esrrb, Dlgap3, Bcl11a, Dnajc6, Cidea, Crygd, Sema5b, Cd2, Eras, Myl7, St3gal4, Ptn, Slc4a9, Tspan32, Crtac1, A930024E05Rik, Fgf4,
AA388235, Gm525, Aldh3a1, 4930590J08Rik, Ly6g6e, Ryr3, Ly6g6d, Alpk3, Bcat1, Aebp2, Cd37, Pcsk1n, Etv4, Cyp2j9, Cebpa, Trh, Notch4, Dpp4, Bfsp1, Zfhx2, Spry4, Lrp6, Acsbg2, Klf4, Rapgef3,
1700067K01Rik, Myo1f, Or2d36, BC025920, Klk1b27, Nrsn2, Apobec1, Fat2, Wnt3a, Zfp1, Epha8, Etv1, Otop2, Slc27a2, Tmprss5, Galnt9, Cyp2c55, Hoxb1, Smchd1, Megf10, Or8g34, Krt42, Srrm1, Ucp1, Fancg,
Usp15, Tgm3, Pou2af1, Pde8a, Prrt3, Chst3, Fgl1, Ripply1, Zfp457, Zfp42, Pou2f2, Mrgprb2, Slc1a1, Rsf1, Rnase1, Plxdc1, Gimap8, Mrps27, Or52n2b, Aard, Gabarapl2, Prh1, Pbsn, Grik2, Gdap2,
Scn5a, Cd79a, Cplx1, Grpr, Tomm40, Or51r1, Itpka, Ceacam12, Mreg, Slc19a3, Gpx2, Satb2, Akap19, Nr5a2, Dnaaf11, Barhl1, Gfod1, Znrf3, Pgm2l1, Phf19, Syt14, Gdpd3, Ankrd7, Gla, Pdcd4,
Piwil4, Egr4, Ahsg, Taar7e, Tbl1xr1, Aldh1a3, Nxf3, Or5ap2, Psg25, Obox6, Zfp608, Tmprss13, Or52z14, Ca14, Il7, Pcdhgc4, Spats1, Lama2, Neil2, Or2o1, Slc15a2, Gstt2, Mrgprx1, AI504432, Or9q1,
Acoxl, Sclt1, Pcdhga7, Rhox1, Or8b49, Ebf1, Emb, Cfi, Nr1d1, Gsc, Or5p67, Acvr1b, Nfatc2ip, Heyl, Figla, Prdm10, Peli2, D930020B18Rik, Slc2a13, Elovl7, Atp10a, Pvalb, 4932414N04Rik, Coro1a, Bnipl,
Trp73, Grm6, Or8g52, Kdelr1, Tdh, Pcdhga10, Tmem102, Dpp6, Foxp1, Ephx2, Stag2, Cldn5, Hsf5, 4930544G11Rik, Nsg2, Irs1, Klk6, Or5b3, Pim2, Pla2g2e, Adh4, Smarcd3, Krt78, Cntn6, Lrrn3,
Rfxank, Mcpt9, Irf1, Tek, Clps, Tm4sf5, Ccdc102a, Sulf1, Slc15a1, Megf11, Cdk6, Ildr1, Or4a27, Defb42, Klra23, Or1x2, Crabp1, Has3, Ephb3, Serpinb3c, Ccdc3, E2f7, Myl4, Ca3, Cyp4x1,
Cspg5, Ceacam16, Or51i1, Zbtb40, Cbl, Scn4a, Pdyn, Ttc21a, Or6c210, Ppm1h, Scn1b, Hspb3, Creg2, Lgals7, Sp7, Cyb5d2, Cyp26a1, Irak1, Or9i1b, Or4c114, Ms4a10, Tnpo3, Hes3, Basp1, Chrna9,
Snapc5, Or2aj5, Csnk1g1, Rerg, Npm2, Tnnt3, Gmnn, Or5d46, Cyp2b13, Or4c58, Slco1a5, Gas2, Lrrc34, Tnfrsf13c, Ap3b2, Kirrel2, Rnf2, Trim72, Prickle2, Tatdn1, Erf, Dtna, Noto, Has2, Zfp428,
Runx1, Rap1a, Or2n1, Oasl2, Batf, Bcl11b, Lhx5, Il17rd, Nags, Ceacam2, Armcx6, F9, Calca, Ninj1, Rfx2, Pcdhga8, Apoa2, Hs6st3, Cpeb4, Zfp92, Or5t9, Cdyl2, Tcf23, Fzd8, Ctrb1,
Or4c102, Slc1a3, Ccnb3, Lrrc57, Dmbx1, Mrpl15, Enpp6, Atp8b1, Col9a2, Ctsw, Crygc, Pnoc, Dgki, Zfp217, Agrp, Exosc3, Opn3, Amacr, Or2ak5, Nfix, Or2l13b, Rnf207, Or4c10b, Sox3, Nono,
Bhmt2, B3gat1, Rims4, Spn, Wasf3, Jph1, Rgs13, Adcy9, Zfp292, Kcnq3, Rbms3, Glul, Ebf4, Ptgir, Tmeff1, Fbxo2, Zfp386, Grik5, Or9g10, Nanos3, Ppp1r7, Abcg8, Or10ag60, Nmu, Akr1b7,
Taar9, Mgat1, Wfdc8, Galr2, Il2rb, Alox5ap, Defb15, Slc24a5, Slc15a3, Ly6a, Nfe2, Actr6, Or2g25, Atp7a, Nr1h4, Klk10, Adcy5, Pgam5, Lsm11, Hars1, Nol7, Nolc1, Spata16, Npr3, Slc18a3,
Adam32, Slc6a7, Or10al4, Irf4, Mybl2, Kcns2, Hook3, Psmb8, Actn3, Rasl11a, Pcdhga1, Angptl1, Or7a36, Plxnd1, Jmy, Slc3a2, Rtbdn, Dnali1, Syt13, Fgf17, Epn3, Il10rb, Or12j4, Pip, Nr2c2,
Avil, Npc1l1, Paqr9, Gbp4, Trem1, Or6z7, Slc25a29, Fads3, Defb7, Mesp1, Nr1d2, 4930470P17Rik, Sptlc2, Ntn4, Tbx15, Pou3f2, Pitpnc1, Galr1, Enpep, Tbx3, Tnfrsf13b, Lrrc4, Ttpa, Stac2, Olig3,
Or56b2, Zfp57, Vcan, Or1j16, Or4k51, Fimp1, Pramel6, Pcyt1b, Aox3, Cyp2c70, Scn10a, Vwf, Upb1, Lpo, Galnt3, Entpd7, Mgat2, Or11q2, 2210409E12Rik, Ube2c, Gpr83, Meox1, Cyp4f15, Six5, Ypel4,
Or2a20, Cbr3, Ociad2, Krr1, Parp14, Or5b120, Selenbp2, Pcdh20, Crygs, Hcst, Csmd1, Extl1, Mat1a, Amn, Lonrf1, Or51b6b, Tex16, Gsg1, Or5aq6, Pole4, Colq, Padi2, Or4x15, Tcf15, Vangl1,
Tlx3, Islr2, Rhox4d, Gna14, Purb, Or5b95, Map3k2, Cpa1, Lfng, Zfp105, Ifna12, Tle4, Hydin, Liph, Nfib, Spink11, Ppbp, Sprr1b, Bmp5, Aplp1, Gpr26, 2900092C05Rik, Apba2, Dntt, Cxcl9
